Organism: Homo sapiens
Source: Harmonizome dataset Carcinogenome Chemical Perturbation Carcinogenicity Signatures
Set type: small molecule perturbation
Association: gene-small molecule perturbation associations by differential expression of gene following small molecule perturbation
Measurement: gene expression by L1000 assay

Increased expression (337):
MYLK, MYL9, TPM1, CNN1, KLHL21, FHL2, RSU1, CAB39, ACTG2, ILK, MYH11, GATA3, ACTA2, TUFT1, SYNM, SLC25A4, ZYX, LIMS2, PXDC1, LRP10, PNKP, TGFB1I1, CEMIP2, KCNMB1, LMOD1,
WIF1, USP6NL, DES, TPM2, WDR37, PTK2B, NBEAL2, FLNA, CALCOCO1, ITGA5, MYH9, POPDC2, CCDC92, PPP1R13L, ARMCX3, DGKD, KRT75, ACTN4, INSIG2, DAPP1, AMOTL2, PIP5K1C, PHKB, TUBB2B, EDN1,
MSRA, COX7A1, MBD1, HSPA1A, FNBP1L, CRYZ, YPEL5, VCL, CRCT1, GDI1, EFHD1, MACF1, GBP2, ARHGAP29, STXBP2, SERPINB7, AGL, DECR1, SRF, NAGK, TGM3, SHC2, TMEM40, CRELD1, TNFAIP1,
PLN, PLCG2, GSTM3, NECTIN2, MYL7, IPPK, PDLIM7, ENAH, KRT34, WIPI1, BLCAP, ANKS1A, HSPB8, ARHGEF18, IGSF3, SPEG, PPP2R5B, ACTR3, IST1, N4BP3, PLA2G4C, WLS, GFOD1, EHD3, LRRN2,
HECTD3, HBA1, PF4, LLGL2, H2AC6, TPM4, SLC39A2, MARCHF2, DAAM1, TM7SF2, CNN2, SYNPO2L, ITPKC, RASL12, PTTG1IP, RANBP10, SLC20A2, CCN2, UNC13B, DNAJB6, PALLD, TBX21, JUP, OSBPL2, KRT33A,
ENTREP1, POF1B, PIEZO1, HSD3B1, STK25, ACTC1, ELMO2, CDIP1, CSRP1, TAGLN, SLC67A2, TM9SF2, CAMTA1, GADD45B, EHD1, ABTB2, REEP1, BACH2, TCF7L1, EZR, KRT19, SIRT2, MAN2B2, PPP1R12B, ACOX3,
RTL8C, ACTR8, FLG, DPP6, GBP1, IDH2, TGM1, TSC1, DMPK, ANXA8L1, DCX, OPTN, YIPF3, GADD45A, AOC3, NTAN1, STK38, KRT31, NDRG4, EIF2AK3, GIPC2, ADGRG1, PINK1, GSTA3, AKTIP,
ARPC2, ARMCX6, TSPYL5, SMIM29, OVOL1, KRT15, ARHGEF7, GAS6, ADRA2B, FTSJ3, APBA3, KRT16, MIER2, RMC1, MYL6, FBXO46, IRF6, SOX10, RNPEPL1, HSPB3, SYT17, TNS1, SPINT1, H2BC21, TMEM127,
ABI1, PYGB, ARMCX1, TGM5, EPS8L2, NPTN, PLEKHG6, GNA11, N4BP1, TPD52-MRPS28, STX7, MYH6, CASKIN2, DKK3, RABEP2, ATOSB, LORICRIN, RAB4B, SPI1, LRPAP1, SH3GLB1, FIG4, CDSN, WWC1, BICRA,
CAVIN1, SH3BGRL, IL22RA1, BAMBI, FILIP1L, AGO4, NKAIN1, CAMK2G, SOX9, HSPB7, DCUN1D2, PRSS3, AZGP1, PFKFB3, CKMT2, COPS7B, ATG4B, AMIGO2, SPANXB1, HMG20B, KLK5, PKP1, PDGFA, PLCB3, NDUFA10,
CASQ2, SPANXA1, PCDHGA9, FSTL1, PIK3C2G, FABP3, ATF3, SH3GL1, ITSN2, PMVK, FLNC, MINK1, KIR2DS2, PARD6B, MYCT1, LY6G6F-LY6G6D, LZTR1, HECTD4, GFOD2, FARP1, RAB6B, NEDD9, AP1G1, CSRP3, IER3,
ACVR2A, ATP6AP1, TMPRSS11E, RFTN1, BCL2L2, LUZP1, PRSS22, RTN4, ENDOU, TAC3, HBP1, SMPX, DBI, KLHL25, P4HTM, ATP10D, CKM, PFKFB4, PPFIA4, TIMP2, MFSD1, STAG3, TNIP1, CEACAM1, CD55,
ADGRL3, CLTB, CCDC69, HSPA2, SPTLC2, PRAMEF10, DLGAP4, CASZ1, CDC34, TEAD3, ECHDC3, SAP30BP, MYH7, DEF8, ITGAV, ACTA1, TEC, CRIM1, RAP1B, CD19, NOCT, THAP4, BPGM, MICAL3, SMTN,
CLTCL1, PIK3R5, PIWIL2, HOXC13, BMPR2, KLRF1, LIMD2, CLN3, KIFC3, CHMP1A, IQGAP1, IL36A

Decreased expression (464):
PCNA, CCNB2, CDK1, KIF14, CDC20, CCNA2, TOP2A, ASPM, KIF20A, MAD2L1, KIF11, LBR, DLGAP5, TTK, PBK, DCK, CDKN3, DTL, SMC4, NUSAP1, MELK, AKR7A2, NEK2, PLK1, BIRC5,
EXO1, DEPDC1, MCM6, HMMR, NDC80, CDC45, HJURP, RACGAP1, HPRT1, CDCA8, KIF4A, CDC25B, ASF1B, PSMG1, ENOPH1, DONSON, KIF18A, PTTG1, CCNB1, FEN1, DDIT4, CDK4, STMN1, CENPA, LSM2,
TPX2, FOXM1, ZWINT, CEP55, RRM2, OIP5, HMGN2, TIMM9, EXOSC8, ATAD2, RPA3, NCAPG2, MKI67, FBXO5, CYCS, PIMREG, PRC1, APOO, FANCI, TRMT5, USP13, NEIL3, POLE2, MCM5, TRIP13,
EZH2, PRDX4, NPM3, NUP37, RPS5, TIPIN, GINS2, KIF23, HMGB2, HSPD1, RBMX, FAM216A, TUBA1B, POLA2, RFC3, RPL35, DUT, CKAP2, RXYLT1, CENPN, CHEK1, ERH, PCLAF, ADSL, PSRC1,
DBF4, CDC25C, CCDC59, ACOT9, CDCA3, TMEM38B, SPC25, RRM1, POLR2G, USP1, CKS2, BANF1, CENPU, ERCC6L, TUBA1C, MTHFD1, MCM3, MCM10, RFC4, SNRPG, RBBP8, KPNA2, RBBP7, TMPO, HMGB1,
POLR3K, MCM7, THYN1, PTGES3, CENPM, SPDL1, APIP, VRK1, CHAF1B, CBR3, KIF15, NDUFS3, MRPS2, CRTAP, MPHOSPH9, RBM28, GTF2A2, TACC3, SNUPN, SNRPE, CENPS-CORT, EXOSC9, UBE2S, PARP1, BARD1,
APEX1, POLA1, SPPL2A, SIVA1, NLRP4, OXA1L, DDX50, ITGB3BP, LDHB, SNU13, TROAP, ZNF593, MCUR1, POT1, TM9SF3, HAT1, MRPS18B, DDX39A, GADD45GIP1, ABCE1, LSM6, VTA1, ZWILCH, PRPF4, RUVBL1,
PARPBP, TRIM28, THG1L, DEK, KIF18B, RPS6, TRMT112, UCHL5, NCAPH, CNIH1, CKS1B, C1QBP, ZMYM1, YEATS4, DHFR, PAICS, FXN, LSM4, AURKB, CEP76, HAUS4, NEK4, SNRNP40, SNRPB, EEF1E1,
EIF4A1, MRPL42, PAXIP1, NPM1, NUCKS1, NUP54, NME1, ANP32E, NSMAF, NAT10, SSRP1, PLEKHA5, MIS12, MCM4, SNRPA, MPC2, RPL29, KIF20B, PRMT3, ECT2, S100A9, UBE2C, RANGRF, COA4, BRCA1,
BRIX1, RPP30, FBL, CDCA4, IMPDH2, IFT25, RMI1, INTS13, MIS18A, SNRPD2, CENPF, RPL18A, XRCC6, TIMM23, RPL4, TAF9B, NOLC1, CUTC, CKAP5, NDFIP1, PHB2, PDSS1, GEMIN2, NCAPG, SPAG5,
MRPS35, TRMT11, MCM9, TDP1, RPL11, CDC7, ETFB, SCML1, ENTR1, COX15, GTSE1, ALDH18A1, RPL18, NASP, LOC124905557, PIR, RPL19, EPRS1, HELLS, ASXL2, UBXN8, RNASEH2A, CD320, POLR1F, DPM3,
TCTN3, PPA1, PUS7, STIL, MDC1, GINS1, RPS15A, DPM2, COASY, AGPAT5, CDC6, CCT4, XPO1, CBX3, LSM3, CISD1, NUP205, REV3L, PLK4, RPL27A, DTWD1, ZNF551, TK1, RPS27, MRPS33,
CCT7, PFAS, LANCL2, SCAND1, WDR74, GGCT, KANSL1, RPS9, HMGXB4, ATP5MC3, RFC5, ANP32B, TFAM, MRPL40, PRMT1, FIS1, RRS1, RPL13A, RPL10A, ACTL6A, GMPS, PSMG2, STOML2, GCFC2, BORA,
PRPS2, CSE1L, NEMP1, MRPS16, RABEPK, SIGMAR1, RPS7, TMEM267, TUBA1A, SUZ12, IARS1, FIRRM, RPS11, SKA1, DNA2, BCCIP, CSTF3, G6PC3, RPL39, EGR1, HOXA10, WDR18, SMARCD2, MRTO4, DDTL,
SNRPF, REXO5, COMMD1, TMX2, GANAB, RPS8, YARS2, AIMP2, DSN1, MTIF2, ABHD14A, UBA52, SF3A3, PPIH, MNS1, PPRC1, SEH1L, MSH5, TOMM6, MRPL17, DNAJC9, SUV39H1, PIGF, LBHD1, MRPL39,
CTPS2, ASF1A, ITGAE, CKLF-CMTM1, MTCH2, COG7, NR4A2, MSH6, EIF3I, TP53RK, OCEL1, MLST8, ELP5, PROSER1, LYRM4, NSUN3, TRAPPC4, ID1, NACA, NTAQ1, MAK16, TUBG1, CEP170, TTC12, PRPF39,
COX7B, NUP155, RPL27, UQCR10, LOC127933115, UXT, ECI2, CDT1, SSBP1, FANCG, ZBTB24, FLRT2, LMNB1, IMPA1, TMEM258, ATRIP, RPL26L1, RPS3A, RPS29, SNRPD3, NDC1, IPO7, TAC4, PSMD3, RBX1,
RPLP0, EIF4EBP1, BUB1, DERA, GET3, RNF167, ENOSF1, RPS2, SRSF3, WDR12, RAB33B, POLR2F, RFXANK, PRKAG1, ALG5, ARL6IP1, ZBTB35, CAMLG, GPN2, AURKA, SMCHD1, UTP11, KIAA0586, CMC2, TTC27,
IARS2, MTHFD2, TFB1M, POLR2D, CWF19L1, SLIRP, SRMS, SLC7A11, AAAS, PRKDC, MYC, APOBEC3A_B, SNX5, TXN2

Set: CRCGN015_MCF10A_48H:P20
spironolactone 33.72 um perturbation at 48 h in MCF10A (Carcinogenome)
